# Short Polyglutamine Tract Preferably GSE140963 1

Organism: Mus musculus
Source: Enrichr library RNAseq Automatic GEO Signatures Mouse
Set type: genes differentially expressed between conditions of a GEO RNA-seq study

Up-regulated or higher (250):
2200002D01Rik, 4930438A08Rik, Adcy8, Adgrf4, Adgrg7, Adtrp, Anxa1, Anxa2, Anxa3, Anxa9, Ap3s1-ps1, Apcdd1, Apln, Apoc2l, Areg, Asap2, Aspa, Atp10a, B4galnt2, B4galt6, Bace2, Bambi, BC025446, Bcl2a1a, Bex1,
Bhlhe40, Bnip3, Ca13, Ca8, Cadps, Calm4, Capg, Ccl22, Ccna2, Ccnb1, Ccnb2, Cd44, Cd93, Cdc20, Cdh17, Cdk1, Cep55, Prn, Ckap2, Clec4n, Clu, Cnfn, Cotl1, Cp, Crct1,
Cryba4, Crym, Csrp2, Ct55, Ctse, Ctsh, Ctss, Cxcl16, Cxcl5, Cxcr4, Cyba, Cyp4f39, Defa2, Defa20, Defa21, Defa22, Defa32, Defa34, Defa36, Defa37, Defa41, Defa5, Dgat2, Dhcr24, Dhrs3,
Dkk2, Dlx3, Dpysl3, Dusp4, Dusp9, Dyrk3, Ecm1, Ect2, Egr1, Elovl4, Emp2, Epha2, Esm1, F3, Fam25a, Fam3c, Fam90a1a, Fbp1, Fer1l4, Fezf2, Ffar3, Gabrb3, Gabrp, Gapdh, Gas2l3,
Ggt7, Glrx, Gm12182, Gm13882, Gm14760, Gm15428, Gm4322, Gm44503, Gm4735, Gm5537, Gm7862, Gml, Golga7b, Grhl3, Gzmd, Gzmf, Gzmg, H1f0, Hacd4, Hmgcll1, Ier3, Igdcc3, Il17rb, Inf2, Itprid1,
Itpripl1, Kcnmb2, Kif18b, Kif20a, Kif2c, Klf5, Kprp, Krt23, Krt36, Krt42, Krt6a, Krt6b, Krt7, Krt72, Krt80, Krt90, Lce1a1, Lce6a, Ldhd, Lgals3, Lgals9, Lgmn, Lpcat3, Ltf, Ly6a,
Mab21l4, Mapk13, Mark1, Melk, Mgst1, Mif, Mpeg1, Msln, Muc21, Myof, Ncapg, Ncaph, Nccrp1, Nek2, Net1, Neurl3, Notum, Npnt, Nrn1, Nucb2, Optn, Paqr8, Pbk, Pfkl, Pglyrp1,
Phlda1, Pklr, Plat, Plk1, Plk2, Ppp1r1b, Prex2, Prom2, Prr9, Prrg4, Racgap1, Rarg, Rasal1, Rassf10, Rbms3, Rdh10, Rftn1, Rnase1, Rnf222, S100a1, S100a10, S100a11, S100a14, S100a6, S100a7a,
S100a8, Sack1e, Samd5, Sbsn, Sbspon, Scara3, Spp1, Slc12a2, Slc16a12, Slc16a3, Slc24a2, Slc25a24, Slc39a4, Slc40a1, Slco5a1, Slfn2, Smarce1-ps1, Sncaip, Sox4, Sp6, Spin2c, Spns2, Sprr2a1, Sprr2a2, Sprr2b,
Srarp, Stmn1, Stra6, Tacstd2, Tagln2, Tenm4, Tgfb1, Timp1, Tm4sf1, Tm4sf4, Tmem229b, Tmem40, Tmprss11f, Tnfrsf9, Top2a, Tpx2, Trf, Tspo, Ttc9, Ube2c, Vav3, Vill, Wfdc15b, Wfdc18, Wnt4

Down-regulated or lower (250):
Cfh, Nptx2, Gabra4, Fbln1, Gm3373, Or7g17, Mcpt4, Ppm1e, Fkbp2, Robo2, Gm37009, Gm14202, Myh11, Popdc1, Ptgis, Fmo2, Col6a5, Tmed3, Sdk1, Cachd1, Depdc5, Gabra3, Epyc, Pi16, Mt3,
Aldh7a1, Npy6r, Cdh19, Aadacl4fm4, Olfml1, Mpdz, Rims1, Gm12876, Hdgfl3, Tex15, BC030870, Igfbp6, Fez1, Pcp4l1, Evx2, Pate9, Aph1b, Sult1e1, Tmem178b, Maged2, Cdh3, Adhfe1, Fam114a1, Col17a1, Pdgfra,
Gpc3, Slc9a2, Trp63, Apof, Tenm3, Adgrd1, Fgf2, Gm42669, Kcnip1, Fgf7, Ca5b, BC003331, Otud7a, Sms, Derl3, Fam184a, Atf6, Cyfip2, Agr2, Aldh1a2, Eef1akmt3, Arhgef10, Tmem47, Golm2, Ccl11,
Rab3d, Fbln2, Vit, C1qtnf3, Mfap5, Bche, Adgrb1, Dagla, Hand2, Prlr, Rragd, Armcx2, Fhl1, Dpep1, Plac8, Gm6736, Ufl1, Pbsn, Ackr4, B3galt1, Six1, Ddx3y, Cyp7b1, Tpm2, Aldh1l2,
Cd209f, Fkbp9, Ren1, Gm11868, Rspo3, Dnai1, Uba5, Synpo2, Gm44973, Fgl1, Arfgef3, Exph5, Atp6v1c2, Bmpr1b, Tpsb2, Chrdl1, Reln, Iqgap2, Des, Ccdc158, Stac, Tspyl2, C7, Cntfr, Ccdc68,
Phyh, Nkain1, Zfp9, Dst, Ogn, Erbb4, Ntrk2, Syt7, Scara5, Ankrd12, Dgkb, Lum, Gm13394, Krt5, Akap19, Acta2, Plpp5, Pcdh9, Nudt11, Sh3bgr, Abcc4, Fmod, Ttc6, Myl9, Myoc,
Gm5292, Fxyd1, Ccl21b, Fut9, Clec3b, Tagln, Apod, Triqk, Ptprq, Pcp4, Ap3s1-ps2, Gm5449, Hoxd11, Sorbs1, Dpyd, Igfbp2, Penk, Aass, Gdf10, Pclo, Negr1, Plcb4, Acta1, Itgbl1, Pnliprp1,
Elfn1, Ern1, Gm8420, Pax9, Mmrn1, Aspn, Ms4a5, Rab11fip4, Gpr27, Lmod1, Scn7a, Foxp2, Tc2n, Actg2, Gm14586, Tmod4, Gm6123, Thrb, Nrg2, Copz2, Mrgprc3-ps, Nudt10, Lrrc36, Col4a6, Clic5,
Doc2b, Kcng1, Cald1, Mcoln3, Gpr37l1, Rspo2, Dach1, Tnnc2, Spdef, Mt2, Egf, Gm11627, Krt15, Mcoln2, Hoxd13, Sgcd, Gm6644, Hoxd10, Ypel2, Flrt2, Fibin, Mrgprf, Washc2, Plekha4, Kpna2rt,
Gga2, Rtraf-ps, Dsel, Fkbp11, Dpt, Prdx6-ps2, Elapor1, Eml5, Gm5835, Rps6ka6, Isl1, Cacna1g, Fgf1, Pgm2l1, Zfp1010, Ficd, Irs4, Ccl21a, Lyve1, Cnn1, Cd163, Gmds, Adam28, Ptprn2, Gm11223

Study: GSE140963
